Pimozide_Hs 766T
Homo sapiens, Harmonizome dataset Tahoe Therapeutics Tahoe 100M Perturbation Atlas

Pimozide perturbation in Hs 766T cell line (Tahoe Therapeutics)

Set type: drug perturbation
Association: gene-drug perturbation associations by differential expression of gene following drug perturbation
Measurement: gene expression by RNA-seq

Increased expression (100):
CD55, FLNB, PODXL, FTH1, GAPDH, HSPG2, PHLDB2, PDLIM5, FOXO1, FLNA, MTSS1, PALM2AKAP2, LDHA, PDE4D, LAMA5, PALLD, EEF1G, PGK1, SLC35F3, HERC4, ZC3HAV1, TGM2, PLS3, EGR1, ITGA3,
LMO7, SULF2, GRB10, NCOR2, RASAL2, SLC6A6, STC1, LOC112694756, TINAGL1, IL1RAPL1, KRT17, EPHA2, TRIO, SLC2A1, AMOTL1, ESYT2, C1D, SCD, SLCO4A1, MXRA5, ITGB4, EXT1, SLC38A2, ALCAM, MPRIP,
OSMR, RCOR1, ADAMTS16, NAV2, MEGF6, GPRC5A, AOPEP, GPR176, IFITM1, MICAL2, SHC1, CEMIP, EEF2, GNB1, LRRFIP1, TJP1, FAM107B, MRPS6, PDIA3, LRRC8A, VCL, LUZP1, BHLHE40, MUC5AC, AKAP13,
RNASEH2A, MYADM, ANO1, IGF2, RNF217, ZNFX1, CAV2, CD44, EFHD2, ACTN4, ANXA2, SLCO1B3, DHFR, SLC45A4, GANAB, PLEC, CYB5R3, P4HB, TBC1D8, WASF2, DOCK5, KIAA1671, PICALM, ERGIC1, PLXNA2

Decreased expression (100):
- CLU (clusterin)
- PTMA (prothymosin alpha)
- ASPH (aspartate beta-hydroxylase)
- TMSB4X (thymosin beta 4 X-linked)
- AHNAK (AHNAK nucleoprotein)
- NAMPT (nicotinamide phosphoribosyltransferase)
- NPM1 (nucleophosmin 1)
- HSP90AB1 (heat shock protein 90 alpha family class B member 1)
- ITGA6 (integrin subunit alpha 6)
- ARL6IP1 (ARL6 interacting reticulophagy regulator 1)
- CANX (calnexin)
- TMSB10 (thymosin beta 10)
- TPT1 (tumor protein, translationally-controlled 1)
- HSP90B1 (heat shock protein 90 beta family member 1)
- CUL4B (cullin 4B)
- NDRG1 (N-myc downstream regulated 1)
- KTN1 (kinectin 1)
- MEF2A (myocyte enhancer factor 2A)
- NUCKS1 (nuclear casein kinase and cyclin dependent kinase substrate 1)
- DSTN (destrin, actin depolymerizing factor)
- RPS8 (ribosomal protein S8)
- ITGA2 (integrin subunit alpha 2)
- RBM39 (RNA binding motif protein 39)
- ARFGEF2 (ARF guanine nucleotide exchange factor 2)
- NAP1L1 (nucleosome assembly protein 1 like 1)
- OGA (O-GlcNAcase)
- LMNA (lamin A/C)
- HNRNPU (heterogeneous nuclear ribonucleoprotein U)
- CALM2 (calmodulin 2)
- ERC2 (ELKS/RAB6-interacting/CAST family member 2)
- GOLGA4 (golgin A4)
- EZR (ezrin)
- SERINC3 (serine incorporator 3)
- RAI14 (retinoic acid induced 14)
- ANXA1 (annexin A1)
- RPS3 (ribosomal protein S3)
- KDM3A (lysine demethylase 3A)
- TPM3 (tropomyosin 3)
- ZNF292 (zinc finger protein 292)
- ANLN (anillin, actin binding protein)
- HSPA5 (heat shock protein family A (Hsp70) member 5)
- EMP1 (epithelial membrane protein 1)
- YWHAZ (tyrosine 3-monooxygenase/tryptophan 5-monooxygenase activation protein zeta)
- MYOF (myoferlin)
- MATR3 (matrin 3)
- RPS6 (ribosomal protein S6)
- RPS24 (ribosomal protein S24)
- ARID4B (AT-rich interaction domain 4B)
- RLF (RLF zinc finger)
- SF3B2 (splicing factor 3b subunit 2)
- HNRNPH1 (heterogeneous nuclear ribonucleoprotein H1)
- YWHAB (tyrosine 3-monooxygenase/tryptophan 5-monooxygenase activation protein beta)
- TOP1 (DNA topoisomerase I)
- RPS12 (ribosomal protein S12)
- KMT2E (lysine methyltransferase 2E (inactive))
- TXNRD1 (thioredoxin reductase 1)
- TOP2A (DNA topoisomerase II alpha)
- RPLP2 (ribosomal protein lateral stalk subunit P2)
- AP3B1 (adaptor related protein complex 3 subunit beta 1)
- FOXP1 (forkhead box P1)
- PJA2 (praja ring finger ubiquitin ligase 2)
- HSP90AA1 (heat shock protein 90 alpha family class A member 1)
- ITGB1 (integrin subunit beta 1)
- SET (SET nuclear proto-oncogene)
- S100A10 (S100 calcium binding protein A10)
- FTL (ferritin light chain)
- PRRC2C (proline rich coiled-coil 2C)
- RSL1D1 (ribosomal L1 domain containing 1)
- HSPA9 (heat shock protein family A (Hsp70) member 9)
- ENO1 (enolase 1)
- PTK2 (protein tyrosine kinase 2)
- RPL7A (ribosomal protein L7a)
- HNRNPA2B1 (heterogeneous nuclear ribonucleoprotein A2/B1)
- XPO1 (exportin 1)
- ATP1B1 (ATPase Na+/K+ transporting subunit beta 1)
- RPL31 (ribosomal protein L31)
- LNPEP (leucyl and cystinyl aminopeptidase)
- YBX1 (Y-box binding protein 1)
- CTNND1 (catenin delta 1)
- TPX2 (TPX2 microtubule nucleation factor)
- LGR4 (leucine rich repeat containing G protein-coupled receptor 4)
- SAMD9 (sterile alpha motif domain containing 9)
- RPL5 (ribosomal protein L5)
- CKAP5 (cytoskeleton associated protein 5)
- RPS27A (ribosomal protein S27a)
- BZW2 (basic leucine zipper and W2 domains 2)
- CSE1L (chromosome segregation 1 like)
- SUCO (SUN domain containing ossification factor)
- ASH1L (ASH1 like histone lysine methyltransferase)
- PPFIBP1 (PPFIB scaffold protein 1)
- EPRS1 (glutamyl-prolyl-tRNA synthetase 1)
- ARHGAP29 (Rho GTPase activating protein 29)
- RPL7 (ribosomal protein L7)
- DHRS3 (dehydrogenase/reductase 3)
- TXNIP (thioredoxin interacting protein)
- MACF1 (microtubule actin crosslinking factor 1)
- NPEPPS (aminopeptidase puromycin sensitive)
- ARHGAP5 (Rho GTPase activating protein 5)
- SEPTIN7 (septin 7)
- MBNL2 (muscleblind like splicing regulator 2)
